# CPC002 VCAP 6H-mdl 72222-10.0

Organism: Homo sapiens
Source: Enrichr library LINCS L1000 Chem Pert
Set type: genes differentially expressed after treatment with a drug or compound
Resource: https://clue.io/

Up-regulated or higher (26):
- ACSF2 (acyl-CoA synthetase family member 2)
- AKR1C3 (aldo-keto reductase family 1 member C3)
- ARL2BP (ARF like GTPase 2 binding protein)
- AURKA (aurora kinase A)
- CCKBR (cholecystokinin B receptor)
- CEP68 (centrosomal protein 68)
- DLEC1 (DLEC1 cilia and flagella associated protein)
- DPF2 (double PHD fingers 2)
- DTNA (dystrobrevin alpha)
- EIF4E (eukaryotic translation initiation factor 4E)
- EPB41L1 (erythrocyte membrane protein band 4.1 like 1)
- FKBP1A (FKBP prolyl isomerase 1A)
- HAVCR1 (hepatitis A virus cellular receptor 1)
- ITSN1 (intersectin 1)
- KCNK15 (potassium two pore domain channel subfamily K member 15)
- KLHL35 (kelch like family member 35)
- KLK10 (kallikrein related peptidase 10)
- LMO4 (LIM domain only 4)
- MEAK7 (MTOR associated protein MEAK7)
- NRG1 (neuregulin 1)
- NRXN2 (neurexin 2)
- OPCML (opioid binding protein/cell adhesion molecule like)
- PAGR1 (PAXIP1 associated glutamate rich protein 1)
- PLEKHH3 (pleckstrin homology, MyTH4 and FERM domain containing H3)
- PUM3 (pumilio RNA binding family member 3)
- TBC1D1 (TBC1 domain family member 1)

Down-regulated or lower (27):
- AKR1C1 (aldo-keto reductase family 1 member C1)
- CTSD (cathepsin D)
- POLD4 (DNA polymerase delta 4, accessory subunit)
- ADGRB1 (adhesion G protein-coupled receptor B1)
- ARHGAP35 (Rho GTPase activating protein 35)
- OXA1L (OXA1L mitochondrial inner membrane insertase)
- RAB27A (RAB27A, member RAS oncogene family)
- ATP6V0C (ATPase H+ transporting V0 subunit c)
- EEF1G (eukaryotic translation elongation factor 1 gamma)
- ID2 (inhibitor of DNA binding 2)
- HLA-DRA (major histocompatibility complex, class II, DR alpha)
- ASGR2 (asialoglycoprotein receptor 2)
- ASH1L (ASH1 like histone lysine methyltransferase)
- ZNF148 (zinc finger protein 148)
- BRCA2 (BRCA2 DNA repair associated)
- BOLA1 (bolA family member 1)
- RAB31 (RAB31, member RAS oncogene family)
- RETREG2 (reticulophagy regulator family member 2)
- CXCR3 (C-X-C motif chemokine receptor 3)
- HNRNPH2 (heterogeneous nuclear ribonucleoprotein H2)
- BAHD1 (bromo adjacent homology domain containing 1)
- PFKL (phosphofructokinase, liver type)
- RBM15B (RNA binding motif protein 15B)
- AURKA (aurora kinase A)
- TPD52L2 (TPD52 like 2)
- GATA4 (GATA binding protein 4)
- APOC4 (apolipoprotein C4)
